GSE199921 1 V 0 ROMIDEPSIN MOUSE
Mus musculus, Enrichr library RummaGEO DrugPerturbations 2025

Study: GSE199921
Set type: genes differentially expressed after treatment with a drug or compound
Resource: https://rummageo.com/

Up-regulated or higher (503):
Rsph9, Ltbp4, Gck, Abhd3, Glrx2, Tigar, Fxyd7, Riok2, Wipi1, Ninl, Ptprs, Arl13b, Trnp1, Prxl2a, Camk2n2, Mapre3, Tspan13, Eml5, Cep78, Catip, Hes2, Micall2, Atad1, Mafa, Tmem25,
Ablim2, H1f2, Pkp2, Ndufaf4, Spire2, Praf2, Tspyl4, Wnt9a, Hspa2, Zdhhc8, Magee1, P3h1, Hpx, Pfkm, Nrbp2, Tarbp1, Rnf227, Tmem121b, Slc25a40, Chchd7, Uba3, Ddx20, Ddx43, Bspry, Elovl7,
Npl, Myo1b, Caprin2, Ajm1, Ankrd24, Pacc1, Shisa4, Azin1, Rnd2, Elovl5, Rnf32, Rab37, Kif27, Nipsnap1, Dact3, Aplp1, Bex2, Tmem266, Carhsp1, Fkbp5, Nkiras1, Hyal1, Mblac2, Slc30a4, Pbx4,
Gfod2, Pex13, Gca, Gadd45a, Ankrd34a, Sesn3, Plekha3, Rhpn2, Tmem64, Icam5, Ell3, Pfn2, Dpm1, Spire1, Gtf2ird1, Ggps1, Snx14, Per1, Ppp2r5b, Scn3b, Otub2, Ppfia3, Kcnh7, Homer1, Pigm,
Ssbp2, Mpzl1, Zc2hc1c, Fcho1, Ift80, Gata3, Sfrp2, Ell, Stard7, Rnd1, Ezr, Acacb, Aifm1, Ift57, B4galt3, Fchsd1, Ikbip, Ctdp1, Sox8, Caskin1, Josd1, Pcnx4, Cep19, Pigf, Mpi,
Entpd3, Tmem151a, Snap47, Foxo6, Ankrd13d, Dnai3, Tcf15, Tpbg, Tmem263, Scoc, Usp49, Efna2, Fcsk, Osbpl1a, Mxra8, Rassf7, H1f1, Dzip1, Cenatac, Ca5b, Dusp10, Rraga, Rell2, Ddah2, Bcl6b,
Tlcd3b, Dynll1, Gtpbp3, Rhpn1, Pgrmc2, Tapt1, Ddb2, Gpc2, Slc25a33, Pi4k2b, Fam221a, Fzd4, Ginm1, Ddx25, Rala, Uxs1, Arl4a, Serpini1, Eif2d, Tchp, Odad1, Best2, Tmem41b, Nabp1, Hsdl2,
Efcab12, Adamtsl4, Chst11, Ppp1r13l, Tspan7, Stim2, Dpf3, 6430548M08Rik, Rcor2, Elovl4, Klf16, Pacsin3, Bik, Fbxl16, Stx6, Ccdc92, Tspan3, Eeig1, Grpel1, Tle2, Arl16, Sv2a, Cbarp, Ranbp6, Klrg2,
Nyap1, Syngr3, Tnfrsf10b, Pgm2l1, Slc25a27, Rundc3b, Dtd2, Magi3, Gpt2, Rab3a, Coq10b, Pxk, Smap2, Ro60, Usp44, Samd4b, Tmem41a, Leng1, Rwdd2a, Flt4, Dlat, E2f5, Donson, Oaz2, Plekha7,
Hs6st1, Ypel4, Kcnh4, Prpf40b, Enkur, Grhl3, Usp28, Rtn2, Tex30, Sir2l1, Fgfrl1, Ccp110, Ift81, Snapc1, Nbeal1, Lrrc1, St3gal5, Nmrk1, Ik, Pex5, Uaca, Tmem63c, Aph1b, Carmil3, Cep83,
Cyp2u1, Ublcp1, Slc45a3, Mms19, Dusp18, Pgpep1, Jam2, Sptbn5, Slc25a19, Rgl3, Ivd, Morn4, Dusp9, Syngap1, Shf, Nxpe3, Dcbld2, Gjc2, Zscan2, Nectin2, Polk, Atg4b, Zfpm1, Zfta, Fam171a2,
Foxo1, Tubg1, Abi2, Mmp28, Syt11, Rab3ip, Hsf2, Gli1, Zc2hc1a, Ccdc112, Isl2, Gramd2b, Gpr137c, H2ac25, Abcb6, Saraf, Klhl25, Camta1, Tmem100, Rab11fip1, Osgin2, Slc35e3, Dyrk3, H3c13, Tubd1,
Chrm4, Kifc2, H3-3B, Rnf157, Mprip, Hap1, Cep170b, Zfr2, Simc1, Prrc1, Echdc1, Ppil6, Mars2, Mmd, Asap3, Ppm1e, Arhgef25, Mok, Chka, Irak1bp1, Otud7b, Rybp, Fsd1l, B4galt4, Ndrg4,
Kctd17, Gnb5, Lix1l, Elk1, Tulp3, Pex10, Fam171b, Azin2, Peg10, Fbxo9, Tmem255a, Atat1, Snx32, Napepld, Swt1, Spryd7, Phf20l1, KIAA1958, Foxd1, Cbx2, Trank1, Hibch, Bpgm, Abhd6, Fgf11,
Exog, Wdr54, Wrnip1, Plekhh3, Alad, Wdpcp, Armcx2, Mmp13, H1f5, Srr, Scai, Mboat1, C1ql1, Stk38l, Rhof, Fam13a, Hadh, Tmem132a, Git1, Pheta1, Dok4, Trim62, Uba6, Snx25, Arvcf,
Znrf3, Mdh1, Cep68, Rad17, Tspyl1, Cdip1, Dnaaf19, Fkbp14, Dhx40, Ormdl3, Cep70, VENTX, Dgke, Prss16, Cfap36, Rac3, Eml2, Mmp11, Ahi1, Slc30a9, Hmces, Tes, Crybb3, Tjp2, Impdh1,
Arhgef19, Txndc16, Ppargc1a, Map6, Larp1b, Acss2, Mettl27, Nanos1, Rnf181, Cavin1, Cbx7, Ddx11, Syn1, ZNF184, Micu3, Cfap418, Epb41l5, Fsip1, Matcap2, Hic2, Sema6c, Lrfn1, Prkar2b, Tctn1, Mgst3,
Slc2a8, Epha7, Fam135a, Ephb2, Slc2a4, Mterf2, Grpel2, Tfr2, Cdr2, Cfap119, Maged1, Prkab2, Gopc, Atp2b4, Neu3, Adk, Inpp4a, Phf21b, Arl6ip6, Fyn, Kank3, Fam220a, Vmac, Tatdn2, Wdr47,
Rbm11, Abhd8, Frmd6, Iqcb1, Eno2, Zfp28, Slc5a5, Cdkl3, Tmem63b, Zfp69, Numbl, Pdzd7, Ercc5, Hspbap1, Hdhd3, Mak, Ddn, Comp, Arl6, Sgsm3, Efna3, Abca5, Mtnr1b, Cenpc1, Slc25a30,
Etfdh, Nmt2, Plcd3, Phldb3, C2cd2l, Kin, Hdac6, Mamld1, Tnk2, Plod2, Plcd1, Sun1, Shpk, Kif7, Bex3, Abcg4, Tshb, Neurl1a, Stimate, Foxd2, Ripk2, Armcx6, Evi5l, Fam117a, Rnf122,
Tmx2, Stx1a, H1f0

Down-regulated or lower (1403):
Mcm3ap, Mmp25, Cyth4, Nbn, Ufc1, Srcap, Birc2, Edaradd, Nmnat3, Ifngr2, Rasa3, Pccb, Ncf1, Ddx52, Zfp36l1, R3hdm2, Fli1, Dscaml1, Atxn7l3, Gys1, Il7r, Snx20, Tm4sf19, Tent5a, Spop,
Mcl1, Tab2, Msl3, Rwdd2b, Dok1, Rbm19, Ap4s1, Itpripl2, Kcnk13, Arid3a, Rsf1, Ocel1, Nfkb1, Naa60, Elk3, ZNF221, Galns, Emid1, Ppa2, Plekhs1, Tmco4, Uqcrc2, Igsf6, Hemk2, Myo9b,
Fam151b, Mdp1, Arsa, Rab11fip2, Ncstn, Hcfc1, Zbtb2, Il10rb, Hmgn2, Fam78a, Urm1, Ccr6, Tusc1, Pisd, Cln3, Syngr2, Gdf9, Gsdmd, Mnt, Fbxo7, Krt10, Dis3l, Akr1a1, Lmf1, Neurl3,
Gse1, Adcy6, F13a1, Sdf4, Cpsf3, Tbc1d10c, Cyp11a1, Abcb8, Neil1, Zfat, Nagk, Zfp414, Itpr2, Mon1a, Scfd1, Lfng, D2hgdh, Arf6, Gtf2ird2, Kat5, Ubtf, Aspscr1, Poglut3, Rhou, Resf1,
Fam174c, Tnfrsf13b, Cc2d1a, Tmem150b, Cryz, Mepce, Exosc10, Raf1, Egln1, Wdr5b, Tmem86a, Sema4d, Pik3ap1, Ecd, Arpc2, Rassf2, Slc46a1, Mettl9, Puf60, Kpnb1, Hmmr, Cacna1e, Selp, Vcam1, Ppil3,
Drc8, Scamp2, Trim47, Rxrb, Mocs1, Lsr, Ip6k3, Hhex, Flcn, Fkrp, Clk1, Pnpla7, Ptpn6, Dph3, Rassf5, Isg20l2, Kdm8, Ibtk, Neil3, Blk, Ergic3, Nr1h2, Orai2, Sfpq, Nt5c,
Ccdc12, Vps18, Inpp5d, Smarca4, Cyb561d2, Rad51d, Csnk1d, Kat14, Ube2d3, Wwp2, Epm2a, Zfp740, Actb, Fis1, Bcl7b, Tifa, Pgghg, Zscan29, Smim3, Dppa3, Zfp90, Cd302, Thap7, Trim56, Vrk3,
Lcn2, Gpr174, Tlr6, Pdcd1lg2, Rap1b, Mki67, Dennd1c, Phf1, Elk4, Hnrnpu, Ctsk, Bptf, Mef2a, Sltm, Tprkb, Tfe3, Stx16, Sumo3, Pan3, Dnmt3a, Nras, Gpr31, Fcmr, Lrch4, Wdr11,
Ppp1r9b, Mia2, Rftn1, Angel2, Ino80c, Xrcc4, Lax1, Wtap, Cyb5b, Arhgap24, Ctbp1, Ndufaf1, Ncapg2, Otud5, Nubp1, Hnrnpm, Zbtb38, Ciao3, Bhlhe41, Nhsl2, Xylt2, Aven, Ipcef1, Cerk, Lasp1,
Arb2a, Mta3, Pigz, Rbm39, Fdxacb1, Actr2, Ppp1ca, Camkmt, Ak3, Pnpla6, Smarcb1, Tmem80, Skap2, Rarg, Map2k7, Ptov1, Ppp4r3a, Ywhah, Crppa, Bmi1, Def8, ZNF831, Zfp513, Ppp1r18, Il21r,
Pced1a, Wdr41, Prr5l, P2ry6, S1pr2, Cstf1, Igf2bp1, Sppl3, Gpr68, Ncf2, Nup62, Cdin1, Gimap4, Pfkl, Ctdnep1, Lin9, Mgme1, Lrrc25, Dyrk1a, Spint3, Scgb3a1, Hnrnpll, Pou2af1, Cmklr1, Il2ra,
Zbtb1, Limd2, Pnisr, Dhps, Mcmbp, Cyth2, Ptpro, Tbxas1, Zfp638, Klc4, Mbd3, Arfgap2, Kansl1, Ehmt2, Evi2b, Stk38, Wars2, Rhcg, Lman2, Sh3bp5, Htra3, Crebbp, Ttc32, Ccdc91, Tlk1,
Sgk1, Hnrnpul1, Tln1, Accs, Acox3, Msl2, Tapbpl, Rnf149, Cwc22, Zeb2, Sbno2, Pcif1, Slc7a7, Smim7, Tcof1, Ddx3x, Tyw5, Rhoa, Pagr1a, Rab4b, Pld4, Kcnk6, Fgfr1op2, Atf1, Fcrla,
Pld2, Rab11b, Rchy1, Fscn1, Stab1, Pou2af3, Ccdc167, Bcl10, Mrpl27, Plekha2, Actr3, Sh3bp2, Pigq, Zfp207, Epn1, Ebp, Mtss1, Map3k11, Ppp1cb, Gpr27, Sfxn5, Anapc16, Rab1b, Rela, Kmt5b,
Sf3a2, Lrrc61, Bri3, Itm2c, Ptpn7, Cotl1, S1pr4, Tent2, Pop7, Mrpl54, Pip4p1, Krcc1, Mettl22, Chtop, Plxnb3, Dedd, Arl11, Ube2r2, Fam149b, Tfeb, Tpgs1, Apobr, Tpm4, Lrg1, Disc1, Arhgef6,
Tyw3, Runx1, Ubl3, Rnf144b, Asgr2, Wsb2, Gab2, Hsd3b7, Mmab, Parvg, Vps37c, Slc25a26, Hmgb1, G0s2, Dcaf8, Def6, Ywhae, Trim8, Dnlz, Bak1, Upf3a, Cxcr2, Kbtbd2, Zbtb8os, Kcnj5,
Adap1, Ttc38, Hsh2d, Ints3, Sla, Asb2, Ccr2, Papola, Phf23, Il5ra, Rassf1, Hivep2, Clec4d, Niban3, Stat6, Cnot3, Senp1, Stn1, Fam53b, Trim65, Trpv2, Tnfaip8l2, Elf2, Dhx58, Irf5,
Saysd1, Pax5, Pigk, Pkdcc, Med12, Lpar5, Il12a, Spg21, B3gnt8, Aldh16a1, Ywhaz, Snx19, Aldh3b1, Ldlr, Dennd4b, Mdga1, Arhgap4, Chmp2a, Akap10, Gba1, Hoxb4, Stxbp2, Xbp1, Dock8, Mta2,
Zbtb7a, Bclaf1, Med15, Qki, Sh3bp1, Scube1, Tab1, Gpr82, Mpdu1, Zfp366, Fes, Tbce, Btla, Ap3d1, Slc2a9, Pigv, Cd93, Arpc4, Atxn2l, Arl8a, Nsun4, Traf3ip3, Mlst8, Mex3c, Ints6,
Ccdc71, Dtwd2, Itgb8, Setd1b, Ap1m1, Gpr35, Zfp36l2, Capzb, Zfp668, Tmem150c, Mcrs1, Cldn15, Fam187b, Rab14, Eef1a1, Tnfrsf1a, Zfp524, Gmeb2, Lrrc41, Dyrk1b, Yju2, Srek1, Irak1, Pibf1, Rnpepl1,
Arhgap27, Brpf3, Ankle2, Gmfb, Rfx1, Slc40a1, Scrg1, Nudt1, Smarcd1, Kmo, Det1, Lipe, Arhgap30, Zfx, Mmp14, Cd300lb, ZNF384, Gnai2, Nosip, Tmed1, Dynlt4, Acp5, Czib, Otp, U2af2,
Psmb10, Ints14, Capza1, Arhgap11a, Emc10, Cxcr4, Cftr, Nrde2, Luc7l2, Evl, Maz, Smim10l1, Brd8, Slc35f3, Fblim1, Ucp2, Armh3, Ank1, Fbxo4, Mdm2, Chmp6, P2rx7, Ifnar2, Smco4, Rprd2,
Pcnx3, Nectin4, Glo1, Pmm2, Tmem128, Hipk3, Rnase6, Bcl2l14, Ccdc125, Zfp467, Arhgdib, Dek, Esco1, Znhit1, Gmppa, Rab27a, Cracr2a, Man2c1, Mks1, Zrsr2, Cytip, Lipc, Clec1b, Btbd19, Lamtor1,
Ino80e, Tmem143, Gmip, Suclg2, Aftph, Yy1, Kdm4a, Plpp7, Klf13, Tm6sf1, Aldh1l1, Gpr84, Ddrgk1, Pgap3, Septin9, Nlrp3, Dusp16, Cybc1, Pink1, Ppp1r12a, Pcbp1, Eid2b, Stk35, Csrp3, Rab29,
Clic1, Cers5, Gabpb2, Atp6v0d2, Ino80d, Tsc22d4, Timm21, Rnf111, Rac2, Slc9a8, Mvb12b, Rbbp9, Tmem268, Tmem14a, Pnkp, Fgr, Acot11, Mid1ip1, Nisch, Slc16a6, Tmem273, Pram1, Cutc, Btbd9, Gnpda1,
Azin2, Tor1aip1, Dio2, Atxn7, Plekho1, Lad1, Pfn1, Ppp1r3e, Nsd1, Asprv1, Cacna1i, Anapc5, Marcks, Pkn1, Pcdha6, Arhgef37, Hrh2, Exoc3l4, Rhbdd3, Cd180, ZNF236, Cdipt, Camk1d, Dusp3, Zfp518a,
Rrm2, Smc1a, Lrrcc1, Top3a, Sun2, Trim39, Txnl4b, Tacstd2, Ten1, Cntln, Endog, Ypel1, Ikzf1, Zmynd8, Vamp8, Elovl1, Eif4enif1, Ddx39b, Chd3, Ighmbp2, Fbxl17, Rlim, Erf, Rab5c, Tmem265,
Slc14a1, Rgs14, Irag1, Arhgdia, Vps36, Plcl2, Qrich1, Rnpep, Galk2, Agpat2, Adss1, Iba57, Ccnj, Tmem219, Zc3hav1, Galnt9, Opa3, Safb2, Gabpb1, Ppfia4, Agap2, Smim20, Tymp, Lat2, Tmpo,
Lcp2, Necap2, Klf7, Spopl, Hsdl1, Nlrp10, Pfkfb4, Cln6, Nrbp1, Arf1, Tmem222, Zc3h7a, Jak3, Cep250, Rnf41, Gnb2, Enc1, Cep135, Ctdsp1, Slc35d1, Fgd4, Bicral, Gnb1, Cenpo, Pprc1,
Ctsh, Dmap1, Ing5, Rps6ka1, Morc3, Atg7, Slc35f6, Rnaseh2b, Jade2, Was, Spo11, Fez2, Zfp280d, Rbm10, Uxt, Seh1l, Pwwp2b, ZNF282, Chmp4b, Nhej1, Med24, Vps51, Trmt2a, Morf4l1, Clcn4,
Arl14ep, Nudt16, Slc43a2, Ptger2, Plpp5, Micu2, Zc3h12a, Srsf1, Rabl3, Trim68, Hexim2, Camta2, Naif1, Flii, Tbl1xr1, Cnot8, Bhlhe40, Capn1, Tor2a, Spag7, Pmf1, Fmnl1, Atf4, Csde1, Fiz1,
F10, Jaml, Msrb2, Snx7, Adgrg6, Trerf1, Srsf4, Zfp750, Rufy1, Shtn1, Msl1, Srsf5, Yeats4, Cebpd, Zbtb14, Ggt5, Zfp653, Cbr4, Cd22, Evi2a, Mapkapk3, Cyb561d1, Pik3cd, Irf2, Pdgfb,
Cebpe, Mllt10, Nudt7, Arhgap9, Nono, Cd38, Phf12, Rgs19, Mcf2l, Usf1, ZNF180, Msra, Gpsm3, E2f2, Csnk1a1, Slc39a11, Actr5, Spata13, KIAA1143, Aurkaip1, Nagpa, Scnn1a, Ehbp1l1, Arrdc3, Pih1d1,
Srd5a3, Zfp865, Stag2, Sgk3, Hdac7, Sephs1, Dbnl, Gpbp1, Gpr183, Zdhhc14, Slco5a1, Nelfb, Tbc1d22a, Tasor, Wipf1, Arl5c, Tmem250, Slc22a15, Tceanc2, Cflar, Gpr15, Tbkbp1, Zfp407, Bcar3, Prrg2,
Cdh5, Orc5, Zc3h4, Gga1, Herpud1, Sema4a, Klf6, Ampd3, Med16, Cbfa2t3, E4f1, Lipg, Parp9, Xiap, Trappc5, Pan2, Rdh14, Abcd1, Smim45, Tlr1, Foxn2, Proser3, Ewsr1, Epc2, Oat, Tubgcp3,
Triobp, Smg9, Ptpre, Keap1, Hdgf, Snx15, B4galnt1, Il16, Spi1, Homer3, Polr2m, Dazap2, Il36g, Arhgef2, Zfp335, Lrwd1, Pstpip1, Taok1, Ccdc69, Csk, Zyx, Krt80, Usp5, Ssc4d, Axl,
Atxn7l2, Cr1l, Bfar, Rmdn2, Cables1, Cryab, Cbfb, Slc39a10, Pimreg, Wdr13, Rbck1, Mfsd8, Prkar1b, Sh3tc1, Aatk, Rbm7, Cpped1, Bmp10, Fcamr, Snx2, Tuba1b, Hmga1, Sphk2, Elf4, Ercc4,
Dffb, Mtrf1, Larp1, Bcl6, Parp11, Map4k1, Tlr7, Gosr1, Akt1s1, Sipa1, Vgll4, Atp6v1g2, Cmtm3, Pced1b, Dglucy, Zfp652, Gpr55, Cog1, Ogt, Eif2ak2, Ppp2r5c, Kdm3b, Nlrp12, Eif5, Sh2d3c,
Zbtb4, Plcb2, Emilin1, Nmi, Vps54, Irf2bpl, Card6, Fermt3, Hnrnpk, Kcnf1, Sash3, Larp7, Leng9, Atf5, C1rl, Mroh7, Zbtb45, Smarcal1, Ddx17, Kcnn4, Dpp4, Abr, Foxred1, Ints15, Cd79b,
Mat2a, Gpr18, Card9, Pheta2, Rinl, Nuf2, Akna, Pdlim2, Kbtbd11, Scaf11, Rad21, Dennd2a, Nmnat1, Ppp4r1, Idh1, Epc1, Slc8b1, Flad1, Egln2, Trmt2b, Snrnp35, Wbp2, Zc3h12d, Samd10, Ptgr2,
Furin, Dcaf17, Treml2, Sulf2, Ints12, Capza2, Ccr7, Pyroxd1, Thoc6, Ptpmt1, Nudt19, Plekhg1, Erp29, Il9r, Mark2, Oit3, Tprg1l, Ctdsp2, Casd1, Zfp91, Ccnl2, Epb41l3, Arid2, Cpne2, Adi1,
Tacr1, Lrrc49, Chst3, Mafg, Irak4, Mbd6, Gpr146, Kmt2d, Mrps9, Coq7, Mpp1, Klrk1, Rbm3, Tcf25, Dtx3l, Exoc4, Unk, Jade1, Lysmd1, Coro1a, Ppp2r5a, Scaf1, Ube2q1, Abi1, ZNF644,
Gad1, Sema6b, Ppp4c, Plin3, Nsmaf, Dis3l2, Cetn3, Arf3, Rasgrp4, Padi4, Alg10, Foxd4, Phf21a, Shld1, Npepl1, Phf14, Rcbtb2, Gtf2i, Strn4, Irf9, Pbx2, Lxn, Psmb8, Tnrc18, Msrb1,
Srsf6, Mppe1, Chdh, Kdelr1, Kdm7a, Myo1g, Plekhf2, Ncoa6, Ctps2, Arhgap45, Ythdc1, Rabif, Nuak1, Ppcs, Grap2, Dnajb2, Fhip2b, Ptpa, Gfi1, Tpm3, C5ar2, Brd9, Map2k2, Dnah2, Kcnab2,
Actl6a, Vps35l, Ogfr, Elf1, Samm50, Ppp1r15b, Ech1, Chrac1, Asb4, Robo4, Toe1, Micall1, Emp3, Casp8, Cnppd1, Zfp219, Phospho2, Patz1, Rin3, Rprd1b, Ndufs8, Hps1, Cd101, Ccdc88b, Ctcf,
Adck1, Prdm10, Stx18, Ccdc97, Scn4a, Rab1a, Ercc1, Psd4, Thumpd1, Tor4a, Yipf1, Ino80, Hvcn1, Pdcd1, Tnfaip8, Rac1, Adat3, Fars2, Sp1, Zmym3, Mapk7, Nlrx1, Cnpy3, Plekhj1, Nudt15,
Ciita, Tmem229b, Vamp5, Tnfsf8, Tmed10, Nhlrc2, Unc13d, Lyrm2, Slc25a45, Rab17, Gtf3c6, Gatad1, Pold3, Abhd16a, U2af1l4, Pbrm1, Entpd1, Pld1, Ctbp2, Arpc1b, Stx4a, Cxcl16, Eif4g3, Snx12, Ptpn12,
Ltb, Idh3g, Cfl1, Atad2b, Abcd2, Txndc5, Ptpn9, Dnajc7, Smarcd2, Ssh1, Ptges, Son, Il15ra, Sars2, Adam23, Lsm14a, Lratd2, Btk, Sirpa, Map3k6, Btd, Mrpl11, Efhd2, Ffar2, Eri2,
Mcemp1, Pi16, Cpeb2, Lypla1, Borcs7, Tbc1d5, Kmt2e, Pex5l, Ptk2b, Adam19, Dpp9, Tirap, Ccz1, Tmem68, Mtus1, Sfswap, Cd55, Taf5l, Uckl1, Ap4m1, Otub1, Speg, Zfp341, Ints8, Tle3,
Mllt6, Prkag2, Fbxw4, Ssu72, Galnt14, Zfp445, Zbtb22, Idua, Snx17, Dus3l, Capn15, Lgals8, Plod3, Ubxn8, Akt2, Ddi2, Setmar, Dnajb12, Tfec, Mettl25, Cdc26, Itch, Nxpe2, Ptrhd1, Chmp3,
Armc5, Zfp628, Chd1l, Trmo, Slc26a6, Tifab, Gimap8, Zc3h7b, Cdc42, Mindy1, Tmub2, Mob3c, Pum2, Ppp4r3b, Rbm5, Wdr45b, Fbrs, Nop53, Myo1f, Clptm1l, Kdm2a, Prr12, Tdrd12, Nfam1, Vcan,
Ssrp1, Vps52, Zfp710, Tal1, Apex2, Unc93b1, Kptn, Fut4, Grk2, Tbc1d13, Gpx1, Wdr26, Iws1, Ap5b1, Erg, Slamf6, Amacr, Cyrib, Clec7a, Tbc1d8, Trps1, Zfp182, Csf3r, Fam32a, Tlk2,
Mrm1, Ubxn6, Jak2, Arid1a, Ahrr, Il18r1, Lrrk1, Ikzf3, Arhgef18, Trp53, Tug1, Tbc1d17, Dhrs3, Faap20, Rtp4, Map2k5, Setd7, Fundc1, F2rl2, Rnf146, Chst15, Arap1, Usf2, Parp14, Vasp,
Fcrl5, Wdr1, Pecam1, Thtpa, Fgd3, Rhog, Lztr1, Smarce1, Slc25a43, Pick1, Cpsf7, Elp6, Mif4gd, Ep300, Angpt2, Paqr7, Pmepa1, Irf2bp2, Gna15, Il6ra, Dnah12, Zbtb7b, Commd7, Nipbl, Usp3,
Slc4a10, Psmb9, C1d, Milr1, Atxn10, Cdc42se1, Dhx38, Tmem254, Hmbox1, Arhgap22, Nipsnap2, Gpr34, Pcnt, Tmem171, Szrd1, Faap24, ZNF362, Prr14, Pdf, Acsl5, Nr3c1, Adar, Vps9d1, Zup1, Wfdc13,
Maf1, Nfyc, Ensa, Synj2, Inpp5e, Smim5, Atxn7l1, Frmd4a, Ubald2, Rnase12, Card11, Sp2, Chodl, Hnrnpl, Calhm2, Erbin, Srrt, Ptk6, Pef1, Pnrc2, Insig1, Slc22a3, Susd1, Ndst2, Soat2,
Ddx6
